Organism: Homo sapiens
Source: Harmonizome dataset Tahoe Therapeutics Tahoe 100M Perturbation Atlas
Set type: drug perturbation
Association: gene-drug perturbation associations by differential expression of gene following drug perturbation
Measurement: gene expression by RNA-seq

Increased expression (100):
- VIM (vimentin)
- FTL (ferritin light chain)
- HLA-B (major histocompatibility complex, class I, B)
- TMSB10 (thymosin beta 10)
- CD44 (CD44 molecule (IN blood group))
- NAV2 (neuron navigator 2)
- EXT1 (exostosin glycosyltransferase 1)
- MYH9 (myosin heavy chain 9)
- GAPDH (glyceraldehyde-3-phosphate dehydrogenase)
- TPT1 (tumor protein, translationally-controlled 1)
- B2M (beta-2-microglobulin)
- NDRG1 (N-myc downstream regulated 1)
- IGFBP3 (insulin like growth factor binding protein 3)
- KCNMA1 (potassium calcium-activated channel subfamily M alpha 1)
- PLOD2 (procollagen-lysine,2-oxoglutarate 5-dioxygenase 2)
- RPL35A (ribosomal protein L35a)
- ZSWIM6 (zinc finger SWIM-type containing 6)
- MT2A (metallothionein 2A)
- RPS6 (ribosomal protein S6)
- APOL1 (apolipoprotein L1)
- PLEC (plectin)
- RPS8 (ribosomal protein S8)
- HSP90B1 (heat shock protein 90 beta family member 1)
- ABL2 (ABL proto-oncogene 2, non-receptor tyrosine kinase)
- DCBLD2 (discoidin, CUB and LCCL domain containing 2)
- MCL1 (MCL1 apoptosis regulator, BCL2 family member)
- FRMD4A (FERM domain containing 4A)
- SEPTIN9 (septin 9)
- RPL34 (ribosomal protein L34)
- RPL31 (ribosomal protein L31)
- SFTPA2 (surfactant protein A2)
- ATF3 (activating transcription factor 3)
- SMAD3 (SMAD family member 3)
- RPL37A (ribosomal protein L37a)
- HDAC9 (histone deacetylase 9)
- RPL23 (ribosomal protein L23)
- RNF213 (ring finger protein 213)
- CREB5 (cAMP responsive element binding protein 5)
- RPS19 (ribosomal protein S19)
- HLA-A (major histocompatibility complex, class I, A)
- HIVEP2 (HIVEP zinc finger 2)
- S100A10 (S100 calcium binding protein A10)
- LMNA (lamin A/C)
- RND3 (Rho family GTPase 3)
- RPLP1 (ribosomal protein lateral stalk subunit P1)
- RPL26 (ribosomal protein L26)
- CTBP2 (C-terminal binding protein 2)
- RPLP2 (ribosomal protein lateral stalk subunit P2)
- NFATC2 (nuclear factor of activated T cells 2)
- EGR1 (early growth response 1)
- RPS17 (ribosomal protein S17)
- SEMA4A (semaphorin 4A)
- RPL19 (ribosomal protein L19)
- SPARC (secreted protein acidic and cysteine rich)
- EIF1 (eukaryotic translation initiation factor 1)
- RPS13 (ribosomal protein S13)
- RPS24 (ribosomal protein S24)
- PTMA (prothymosin alpha)
- HLA-C (major histocompatibility complex, class I, C)
- IFITM3 (interferon induced transmembrane protein 3)
- ARL4C (ARF like GTPase 4C)
- RPL12 (ribosomal protein L12)
- MYO1E (myosin IE)
- PDE4D (phosphodiesterase 4D)
- EGFR (epidermal growth factor receptor)
- RPL7A (ribosomal protein L7a)
- HM13 (histocompatibility minor 13)
- CA12 (carbonic anhydrase 12)
- VEGFA (vascular endothelial growth factor A)
- SHB (SH2 domain containing adaptor protein B)
- TGM2 (transglutaminase 2)
- IFIT2 (interferon induced protein with tetratricopeptide repeats 2)
- RPL35 (ribosomal protein L35)
- CALR (calreticulin)
- PARP14 (poly(ADP-ribose) polymerase family member 14)
- INTS6 (integrator complex subunit 6)
- KYNU (kynureninase)
- RPS27A (ribosomal protein S27a)
- SP100 (SP100 nuclear body protein)
- RPL28 (ribosomal protein L28)
- DOCK5 (dedicator of cytokinesis 5)
- UBC (ubiquitin C)
- DNAJA1 (DnaJ heat shock protein family (Hsp40) member A1)
- SAMD4A (sterile alpha motif domain containing 4A)
- IFI6 (interferon alpha inducible protein 6)
- RIGI (RNA sensor RIG-I)
- RABGEF1 (RAB guanine nucleotide exchange factor 1)
- RPS27 (ribosomal protein S27)
- PPIB (peptidylprolyl isomerase B)
- LOXL2 (lysyl oxidase like 2)
- NFE2L1 (NFE2 like bZIP transcription factor 1)
- HLA-E (major histocompatibility complex, class I, E)
- MX1 (MX dynamin like GTPase 1)
- CUX1 (cut like homeobox 1)
- RPL9 (ribosomal protein L9)
- OSMR (oncostatin M receptor)
- FOSB (FosB proto-oncogene, AP-1 transcription factor subunit)
- SQSTM1 (sequestosome 1)
- ANXA1 (annexin A1)
- IFI27 (interferon alpha inducible protein 27)

Decreased expression (100):
- NAMPT (nicotinamide phosphoribosyltransferase)
- PTBP3 (polypyrimidine tract binding protein 3)
- GLS2 (glutaminase 2)
- GPC6 (glypican 6)
- ATP13A3 (ATPase 13A3)
- MDM2 (MDM2 proto-oncogene)
- CXCL8 (C-X-C motif chemokine ligand 8)
- ZCCHC7 (zinc finger CCHC-type containing 7)
- MAP3K2 (mitogen-activated protein kinase kinase kinase 2)
- PLK2 (polo like kinase 2)
- VCAM1 (vascular cell adhesion molecule 1)
- BIRC6 (baculoviral IAP repeat containing 6)
- SBF2 (SET binding factor 2)
- GOLGA4 (golgin A4)
- HSPA5 (heat shock protein family A (Hsp70) member 5)
- TTC3 (tetratricopeptide repeat domain 3)
- PABPC1 (poly(A) binding protein cytoplasmic 1)
- PALS2 (protein associated with LIN7 2, MAGUK p55 family member)
- KMT2C (lysine methyltransferase 2C)
- MAP1B (microtubule associated protein 1B)
- SRPK2 (SRSF protein kinase 2)
- GARS1 (glycyl-tRNA synthetase 1)
- ABCA1 (ATP binding cassette subfamily A member 1)
- PTPN12 (protein tyrosine phosphatase non-receptor type 12)
- ANKRD10 (ankyrin repeat domain 10)
- SERPINE1 (serpin family E member 1)
- NUFIP2 (nuclear FMR1 interacting protein 2)
- LUC7L2 (LUC7 like 2, pre-mRNA splicing factor)
- WDR43 (WD repeat domain 43)
- USP3 (ubiquitin specific peptidase 3)
- CLINT1 (clathrin interactor 1)
- SP3 (Sp3 transcription factor)
- TOP2A (DNA topoisomerase II alpha)
- GFPT1 (glutamine--fructose-6-phosphate transaminase 1)
- GLIS3 (GLIS family zinc finger 3)
- WAC (WW domain containing adaptor with coiled-coil)
- COG5 (component of oligomeric golgi complex 5)
- NR3C1 (nuclear receptor subfamily 3 group C member 1)
- PBX1 (PBX homeobox 1)
- OSBPL3 (oxysterol binding protein like 3)
- IBTK (inhibitor of Bruton tyrosine kinase)
- SCFD2 (sec1 family domain containing 2)
- CLTC (clathrin heavy chain)
- RTN4 (reticulon 4)
- POTEF (POTE ankyrin domain family member F)
- EPS8 (EGFR pathway substrate 8, signaling adaptor)
- ZFAND3 (zinc finger AN1-type containing 3)
- FTH1 (ferritin heavy chain 1)
- EML4 (EMAP like 4)
- PRRC1 (proline rich coiled-coil 1)
- UBE2D2 (ubiquitin conjugating enzyme E2 D2)
- AKR1B1 (aldo-keto reductase family 1 member B)
- QKI (QKI, KH domain containing RNA binding)
- NF1 (neurofibromin 1)
- EPRS1 (glutamyl-prolyl-tRNA synthetase 1)
- MARCHF6 (membrane associated ring-CH-type finger 6)
- ADAM10 (ADAM metallopeptidase domain 10)
- RAD21 (RAD21 cohesin complex component)
- VCAN (versican)
- IARS1 (isoleucyl-tRNA synthetase 1)
- ANKRD17 (ankyrin repeat domain 17)
- HYCC2 (hyccin PI4KA lipid kinase complex subunit 2)
- RIC1 (RIC1 partner of RAB6A GEF complex)
- TCEA1 (transcription elongation factor A1)
- UBE2G1 (ubiquitin conjugating enzyme E2 G1)
- RHEB (Ras homolog, mTORC1 binding)
- PPP1R15B (protein phosphatase 1 regulatory subunit 15B)
- PAPSS2 (3'-phosphoadenosine 5'-phosphosulfate synthase 2)
- GOLM2 (golgi membrane protein 2)
- SPAG9 (sperm associated antigen 9)
- PIK3C2A (phosphatidylinositol-4-phosphate 3-kinase catalytic subunit type 2 alpha)
- RAB10 (RAB10, member RAS oncogene family)
- THOC2 (THO complex subunit 2)
- CMSS1 (cms1 ribosomal small subunit homolog)
- AVL9 (AVL9 cell migration associated)
- CDK13 (cyclin dependent kinase 13)
- TBL1XR1 (TBL1X/Y related 1)
- OLA1 (Obg like ATPase 1)
- PRKDC (protein kinase, DNA-activated, catalytic subunit)
- LTN1 (listerin E3 ubiquitin protein ligase 1)
- NUCKS1 (nuclear casein kinase and cyclin dependent kinase substrate 1)
- RAB18 (RAB18, member RAS oncogene family)
- DYRK1A (dual specificity tyrosine phosphorylation regulated kinase 1A)
- AKT3 (AKT serine/threonine kinase 3)
- DAPK1 (death associated protein kinase 1)
- AKAP9 (A-kinase anchoring protein 9)
- GIGYF2 (GRB10 interacting GYF protein 2)
- FN1 (fibronectin 1)
- CDC27 (cell division cycle 27)
- STK17A (serine/threonine kinase 17a)
- HELZ (helicase with zinc finger)
- TNKS (tankyrase)
- BAZ1B (bromodomain adjacent to zinc finger domain 1B)
- TSC22D2 (TSC22 domain family member 2)
- PLEKHB2 (pleckstrin homology domain containing B2)
- RBM25 (RNA binding motif protein 25)
- SOD2 (superoxide dismutase 2)
- TXNRD1 (thioredoxin reductase 1)
- ARFGEF2 (ARF guanine nucleotide exchange factor 2)
- PHKB (phosphorylase kinase regulatory subunit beta)

Gene set: Minodronic acid_A498
Minodronic acid perturbation in A498 cell line (Tahoe Therapeutics)
